# Nippostrongylus brasiliensis_mouse_lung_GDS2024_microbe:140

Organism: Mus musculus
Source: Enrichr library Microbe Perturbations from GEO
Set type: genes differentially expressed after infection
Resource: http://www.ncbi.nlm.nih.gov/geo/

Up-regulated or higher (216):
Acot1 Acta2 Actb Actg1 Akr1a1 Akr1b8 Alas2 Alox5ap Anxa1 Anxa2 Aprt Atp1b1 Atp5mc3 Atp6v0c B2m Bex3 Birc5 Ccl6 Cd44 Cd68 Cd74 Cdc20 Cdh11 Cdk1 Cdkn1a
Cebpb Cfl1 Chi3l1 Chil3 Ckb Cks1b Cks2 Clec4n Clec7a Col1a1 Col1a2 Col3a1 Col4a1 Col6a3 Cox5a Cox6a1 Cox6b1 Cox7a2 Creg1 Csrp1 Cstb Ctps1 Ctsb Ctsc Ctsd
Ctsh Ctsk Ctss Ctsz Cxcl15 Cxcl17 Cyba D17H6S56E-5 Dbi Dnajb1 Dram1 Dusp1 Dusp6 Eif4a1 Eif5a Eln Eno1b Erdr1x F7 Fabp5 Fasn Flna Fn1 Fth1 Ftl1
Ftl2-ps Gapdh Gclc Gja1 Rps18-ps6 Gm13363 Gm16374 Gm3150 GM3601 Gm5526 Gm6788 Gm8203 Gm8225 Gpx1 Gpx4 Grn Gyg1 H2-K1 H2ax H2az1 Hexa H2ac23 Hmgcs1 Hmgn2-ps1 Hmox1
Hp Hsp90ab1 Hspa1b Hspa8 Idh1 Ifitm3 Il18r1 Il33 Itgb2 Itih4 Klf2 Klf4 Kpna2 Krt18 Krt19 Krt8 Lamp1 Lcn2 Lcp1 Ldha Lgals1 Lgals3 Lilrb4a Lipa LOC100503055
LOC100504949 Loxl1 Lpl Lrg1 Lyz1 Mdh2 Mfap4 Mgp Mki67 Mpeg1 Muc1 Myl6 Nme2 Npc2 Npm1 Nupr1 Oat P4hb Pabpc1 Pcna Pcolce Pfn1 Pgd Pgk1 Phlda1
Pld3 Plin2 Plp2 Ppia Ppid Prdx1 Psap Psmb7 Ptgs1 Pttg1 Rack1 Ran Retnla Rnaset2b Rnf149 Rnh1 Rpl28 Rpl39-ps1 Rpl7a Rplp0 Rplp2 Rps17 Rps2 Rps26 Rps6-ps4
Rpsa Rrm2 S100a10 S100a11 Saa3 Scarb2 Scd1 Serpina3n Sftpa1 Sftpb Sftpd Sgk1 Slc34a2 Snrpe Snx7 Sparc Spp1 Stmn1 Tagln Tceal9 Tcl1b3 Hc Tgfbi Tgm2 Tgtp1
Timp1 Tma7 Tmem176a Tmem256 Tmsb4x Tpm4 Tuba1a Tuba1b Tubb5 Txn1 Tyrobp Uba52 Ube2c Ucp2 Uqcrb Wfdc21

Down-regulated or lower (384):
Iglc3, Depp1, Morf4l1-ps1, Abca1, Abca8a, Ace, Actc1, Acvrl1, Adgre5, Adgrf5, Adgrg6, Adgrl4, Adh1, Adrb2, Ager, Ahnak, Ahr, Akap5, Alad, Alas1, Alb, Aldh1a1, Ankrd1, Ankrd13a, Aox3,
Aplnr, Aplp2, Apoe, Appl2, Aqp1, Arhgef3, Arrb1, Arrdc3, Atp1b3, Atp2a3, Bag1, Baiap2l1, BC028528, BC094435, Bex2, Bex4, Bmp6, Bmpr2, Bnip3, Bpifa1, Bri3, Btg1, C78339, H2-T11-ps, Ca4,
Cadm1, Calcrl, Camk2n1, Cat, Cav1, Cav2, Cavin2, Cbr2, Cd36, Cd79a, Cd79b, Cd81, Cd93, Cdc42bpg, Cdipt, Cdo1, Cebpa, Ces1d, Cfd, Chchd10, Cirbp, Cldn5, Clec14a, Clic3, Clic4,
Clic5, Clstn1, Cnbp, Cnn3, Cpm, Crip2, Csde1, Ctdsp1, Ctdspl, Ctla2a, Ctnna1, Cxcr4, Cyb5a, Cyp1a1, Cyp2a5, Cyp2b10, Cyp2f2, Cyp2s1, Cyp4b1, Cyth3, Dazap2, Dbp, Dcxr, Ddx17, Ddx5,
Dennd2b, Dgkz, Dnajb9, Dnajc8, Dock9, Dpep1, Dpysl2, Ednrb, Eef1a1, Efemp1, Efna1, Egr1, Ehd4, Eif4a2, Elovl5, Emp2, Enpep, Epas1, Ephx1, Esam, Ets1, Eva1b, Fam174b, Fau, Fendrr,
Fgd5, Fgf1, Fkbp8, Fmo1, Fmo2, Fnbp1l, Foxf1, Gabarapl1, Gas6, Gimap4, Gimap8, Gltp, Gm10268, Gm10335, Gm11702, Rpl37rt, Gm4076, Gm6402, Gng11, Gpm6a, Gprc5a, Grem2, Gsn, Gsta4, Gstm1,
Gstm2, Gucy1b1, Gzma, H1f0, H2-Ea, H2-Eb1, H2bc13, H3f3b, Herpud1, Hes1, Higd1c, H2ac18, Hpgd, Icam2, Id3, Ier3, Ifrd1, Igfbp2, Igfbp5, Igfbp6, Igkv6-23, Igkv8-30, Iglc2, Inmt, Iscu,
Itga8, Itm2b, Ivns1abp, Jup, Kdr, Kit, Klf11, Laptm4a, Laptm4b, LHFP, Limd2, Lmo2, Lmo7, LOC100503721, LOC100505088, Lratd2, Ltbp4, Ly6c1, Ly6e, Lyve1, Mamdc2, Map1lc3b, Map7d1, Mapk3, Mat2b,
Tmt1a, Tmt1a2, Tmt1a3, Mgst1, Mknk2, Mndal, Morf4l1, Msn, Mup7, Mxra8, Myh14, Myh6, Myl12b, Myl4, Myl7, Mylip, Myo18a, Myo1b, Myo1c, Myzap, Nckap1, Ndrg2, Neat1, Nfkbia, Nherf2,
Nppa, Nr1d1, Nr1d2, Ogn, Osbpl2, Pacsin2, Paip2, Pard6b, Pcbp2, Pcdh1, Pcolce2, Pdcd4, Pdgfa, Pdgfrb, Pdlim2, Pdzd2, Pecam1, Pf4, Pgrmc1, Pisd-ps1, Pisd-ps3, Pkig, Plpp3, Pltp, Plvap,
Pmp22, Podxl, Pon1, Por, Postn, Ppbp, Ppp3ca, Prdx6, Prx, Ptgis, Ptprb, Pttg1ip, Rab5a, Rab7, Rabac1, Ramp2, Rarres2, Rasip1, Rdx, Rere, Rgcc, Rgl2, Rgs2, Rheb, Ripply3,
Rnase4, Rnf145, Rnf167, Rpl13, Rpl13a, Rpl14, Rpl17-ps10, Rpl18a, Rpl21, Rpl34, Rpl36a, Rpl41, Rpl6, Rpl9, Rps15, Rps19, Rps21, Rps23, Rps27rt, Rps28, Rps29, Rps7, Rtkn2, S100a13, S100a16,
S1pr3, Saraf, Sbds, Scd2, Scel, Scgb3a2, Scnn1a, Sec31a, Selenbp1, Selenok, Selenop, Sema3g, Septin4, Serinc1, Serinc3, Serping1, Shisa5, Slc23a2, Slc39a8, Slc43a3, Slc50a1, Slco2a1, Smad4, Smad6, Smim14,
Smpdl3a, Snhg8, Snrk, Snx17, Sox18, Sparcl1, Spns2, Spock2, Spop, Sptan1, Sqstm1, Srebf1, Srgn, Srsf5, Stard8, Stk4, Sult1a1, Swap70, Tacc2, Tbx2, Tcap, Tcn2, Tcp11l2, Tef, Tek,
Tgfbr3, Thbd, Timp2, Timp3, Tjp1, Tm4sf1, Tmbim1, Tmcc2, Tmcc3, Tmem100, Tmem204, Tmem205, Tmem212, Tmem50a, Tnnc1, Tnnt2, Tns1, Tns2, Tppp3, Tprg1l, Tspan13, Tspan2, Tspan4, Tspan7, Txnip,
Ubald2, Ubl3, Upk3b, Ushbp1, Vamp8, Vegfa, Ypel3, Zfp36l1, Zfyve21

Study: GDS2024
